Gene list: LJP005 MCF7 24H-trametinib-10
Species: Homo sapiens
Database: Enrichr library LINCS L1000 Chem Pert
Set type: genes differentially expressed after treatment with a drug or compound
Resource: https://clue.io/

Up-regulated or higher (28):
- RAB13 (RAB13, member RAS oncogene family)
- MME (membrane metalloendopeptidase)
- CSTA (cystatin A)
- CITED2 (Cbp/p300 interacting transactivator with ED-rich tail 2)
- MVP (major vault protein)
- MUC1 (mucin 1, cell surface associated)
- TBC1D9 (TBC1 domain family member 9)
- VTCN1 (V-set domain containing T cell activation inhibitor 1)
- SOCS2 (suppressor of cytokine signaling 2)
- PCGF2 (polycomb group ring finger 2)
- PRSS8 (serine protease 8)
- NUPR1 (nuclear protein 1, transcriptional regulator)
- BLNK (B cell linker)
- MINDY1 (MINDY lysine 48 deubiquitinase 1)
- CSRP2 (cysteine and glycine rich protein 2)
- AQP1 (aquaporin 1 (Colton blood group))
- TCF4 (transcription factor 4)
- POU2AF1 (POU class 2 homeobox associating factor 1)
- C1orf54 (chromosome 1 open reading frame 54)
- GPER1 (G protein-coupled estrogen receptor 1)
- LTF (lactotransferrin)
- SECISBP2L (SECIS binding protein 2 like)
- ITPR1 (inositol 1,4,5-trisphosphate receptor type 1)
- EPCAM (epithelial cell adhesion molecule)
- HLA-DQA1 (major histocompatibility complex, class II, DQ alpha 1)
- GSN (gelsolin)
- LGALS2 (galectin 2)
- H1-0 (H1.0 linker histone)

Down-regulated or lower (40):
AKR1C3, ANXA5, CCL20, CCND1, CCNE2, CD320, CDC25A, CELF2, CXCL14, CXCL8, DUSP4, EGR1, EGR3, EMP1, EPB41L2, F2RL1, FABP1, FABP5, GDF15, GINS2, GPX7, HPGD, INPP4B, ITGB5, LMNB1,
LOXL1, NFE2L3, PFKFB3, PPARG, PPIF, PRSS23, PTGER4, RPL37A, SCGB2A2, SMAD3, TFF3, TIAM1, TLCD3A, TUBB2A, TYRP1
